Organism: Homo sapiens
Source: Harmonizome dataset LINCS L1000 CMAP Chemical Perturbation Consensus Signatures
Set type: small molecule perturbation
Association: gene-small molecule associations by differential expression of gene following small molecule perturbation
Measurement: gene expression by L1000 assay

Increased expression (223):
NUCKS1, TRAF4, IFNAR2, PIGB, ERH, HDHD3, ARF5, ZNF334, GATA4, MKRN3, EFNA4, CGREF1, BICDL1, ZNF14, EFEMP1, BBS4, BOLA1, GCNT3, GTF2H4, RARRES1, IGFBP3, MMP14, CARD14, METTL25B, RRAS2,
HAUS7, ZNF79, P2RX3, RTEL1, SFMBT1, MAVS, TMED1, NUDT18, INSL4, PMCH, UBA3, ZNF226, IDUA, CYB561D2, RRP7A, CD151, NRG2, GFER, CLGN, PGLS, AP4M1, TTLL3, HLCS, CLEC2D, ANGPT2,
PHF7, CARS2, MGST2, HNF1B, CCL27, IL10RB, RLN1, IRF5, POLM, TMED9, IL2, PLA1A, DPEP3, DTX2, RHBG, MED4, ICOS, LRFN3, PLEKHS1, FCF1, SLC16A10, RHOC, KYNU, TRMU, CBX8,
DCTPP1, PEX11A, DLST, CTLA4, L3MBTL1, CCR6, IL9, PKNOX2, NME6, H2AC14, OSGEP, CYP3A5, ARL6IP5, ITGB8, CSF2RA, BHLHE41, FXYD2, ZNF205, PLP2, TMEM156, SLC35F6, CLUL1, APH1A, MYCNOS, CENPX,
ARMC7, TCIRG1, PTGES, ZFP37, TCHH, LRCH4, NIPSNAP1, CDH10, ANKEF1, TMED3, TNFSF14, TWF2, CASP4, SIRPA, HS3ST1, KRI1, IFI35, CINP, CCL1, IGFLR1, ZBTB32, DUSP4, CD80, SLC67A1-AS, POLDIP2,
ZSCAN31, FKBP10, DSPP, PSMA4, ZNF177, DUS2, FDXR, TUBGCP5, QTRT1, BCL7C, RNF121, CENPN, HTR1E, ADAM28, GGPS1, GALT, NBR2, CCZ1B, APOBEC3F, CT62, NKX2-5, CLK2, SPAG8, IL2RA, MRAS,
HADHA, SIX1, HEMK1, PLXNB1, TRIM5, AKR1C3, CALCRL, OXSM, KLK2, WDR91, FA2H, ACP2, CHIT1, WDR73, ELOA2, CCR7, NDUFAF5, ADRA1B, PSMD13, SAA3P, LY6E, LRRC49, NOP14-AS1, CTSD, PCDHGB6,
MZT2A, B4GALT7, MNMIP1, ODAM, EGR2, TPD52L1, GRIA1, PEX2, FRMD4A, PLA2G5, PRDM12, HTR1D, TXNRD2, LACTB2, EGLN3, TM4SF4, CCNO, RRM1, VAMP5, IL18, PDCD1, PEX16, CEBPA, HNF1A, IFNG,
POLD2, SUMO4, AUP1, CR2, SSTR5, MATCAP2, ARPC1B, SYMPK, POMZP3, PRDM9, LAMTOR2, SDK2, EYA4, BLMH, ECH1, SKIC8, DLGAP5, THAP3, PHEX, KRT36, ACTR1B, DNAJC17, EXT1

Decreased expression (242):
MSRA, ADGRA3, GBA3, HOXA4, CIT, LGMN, HOXA5, BHMT2, BHMT, DENND2D, CYP4A11, GLYAT, HAO2, SLC17A1, NINJ2, DNASE1L3, MMP8, VCL, PRKCQ, TRHDE, NPHS2, ETNK2, XPNPEP2, PAH, P2RY13,
UBB, PGLYRP1, HOXA2, SLC12A3, RAPGEF5, SEM1, RAB1B, LASP1, KCMF1, SERPIND1, SETD3, CCND3, SLC22A11, BPI, GIPC2, SOWAHC, JCHAIN, PIP4K2A, KHDRBS3, ZNF154, ALDH8A1, SRPRA, AGAP1, NEUROD2, OLFML3,
PTH1R, AJAP1, G6PC1, RGL1, MYBPC2, KCNK3, LILRB5, LARP4, GOT2, CTSV, REN, CUBN, APOM, SLC16A2, ALDH7A1, PLEKHO2, PPP2R5E, TRIM37, CD5L, RGN, SLC13A1, VCAM1, KCNS3, RNF4, NES,
MICU1, DEFA4, PTPRD, TNFRSF17, URB2, NPR3, NAV3, FAIM, YES1, DCC, KLKB1, LITAF, ITGA4, IL1RAPL1, TIMP3, SCARF1, ATP2A3, RNASE3, RAB6A, MOG, NAT8B, PIK3CG, KHK, CLINT1, MTARC1,
TRPM3, SYN3, EIF4B, PRG2, PSME3IP1, NOCT, CDK14, ACO2, CEACAM8, GLS2, GOT1, CRHBP, CRYAA, SATB2, FGF14, POU5F1B, KLF2, KLK12, DDAH1, ENOSF1, SERPINB10, CEBPD, SLC8A2, PRSS8, SLC6A13,
NMRK1, FBXW11, FSCN3, RCVRN, RNF44, RAP2B, MYL9, ZNF24, TEK, MYO7A, KIF2C, ECHDC2, SNU13, DYSF, KCNAB3, KLF7, RBM14, CYP2C9, SIK2, FBXO7, PRDM14, PARM1, KL, SLC2A9, ZNF695,
ICAM1, STAT6, DDX5, DIO1, CLIC2, ALB, OTC, UMOD, LARS1, TACC1, NTAN1, UGT2A3, IRF2BP1, GRN, HSP90AB1, BAZ1B, SLCO4C1, SHBG, JUP, CRABP1, PRDM1, PLG, PABPC4, LDLRAP1, SERPINI1,
PHC2, GTF2E2, FCGRT, KCNJ1, SLC22A6, MBNL3, MYLIP, CITED2, SLC22A13, PHF24, A2M, YTHDF1, TAC3, CCNE2, GMPS, SRPK1, SSH1, LDB2, C9orf78, OGDHL, ACSM5, KCNMB3, PPP2CB, STARD13, SPRY4,
PCDH17, SH3GL2, RPS6KA2, DMPK, SLC5A12, SERPINF1, YRDC, SLC7A2, ZNF263, ITIH2, ATP5F1B, CHN2, GLRA1, TPBG, CRISP3, CAMSAP1, KLK13, EHD3, APOF, MYLK, ZIC3, GPR153, THNSL2, KCTD3, MAPRE1,
TEX2, COX6A1, TMEM176A, SNX7, VAMP1, MS4A3, P4HA2, AFG3L2, DNAJC9, ADH6, NACA4P, OPA1, MYO9A, SLC10A1, UBA5, PTGDR2, AHSG

Set: BRD-A80705936
